Organism: Homo sapiens
Source: Harmonizome dataset Tahoe Therapeutics Tahoe 100M Perturbation Atlas
Set type: drug perturbation
Association: gene-drug perturbation associations by differential expression of gene following drug perturbation
Measurement: gene expression by RNA-seq

Increased expression (100):
COL6A3, CXCL8, NDRG1, EGFR, NALF1, STC1, LOX, ITGA2, NFE2L1, EEF2, BACE2, MAP4K4, CD44, MAST4, ANTXR2, RPS2, ZNF841, KCNMA1, ASPH, SBF2, HDAC9, FLNA, TGFBI, IGF2BP3, CEMIP,
RACK1, MACF1, METTL15, AKAP12, FNIP1, IGFBP3, COL5A1, SAMD4A, SMAD3, YEATS2, DGKD, DOCK5, KLF7, MBD5, SERPINE1, BNIP3L, RFX8, OR51B5, PYGL, ZCCHC7, WWTR1, MGAT5, COG5, TNKS, LPP,
PGK1, ZBTB20, TTC3, RASA2, PPFIBP1, NPC1, SEMA5A, CD59, RABGEF1, CALD1, MICAL2, MKI67, ANKRD17, GRB10, AVL9, ERRFI1, PLAUR, TEAD1, HUWE1, RPL37A, PRELID2, HSPA8, NOTCH2, GPATCH2L, ARHGAP22,
MYH9, SEC23A, ANKIB1, SMYD3, UMAD1, RERE, LAMC1, CDK14, MBNL1, LOXL2, SLC6A6, WDR26, USP9Y, ANKRD12, EXT1, JARID2, ZEB1, NAV1, BBS9, CDK13, SUPT3H, ITGA3, RNF216, DYNC1H1, FLNB

Decreased expression (100):
GAPDH, HSPA5, FTL, HSP90B1, PTMA, HILPDA, RPS6, NUCKS1, EGR1, CANX, ADM, POTEF, TPT1, RLF, PABPC1, SLC7A11, CHCHD2, MAP1B, TRA2A, GNPDA1, HSPA9, S100A10, TPM4, TPI1, UBC,
ANXA2, TXNRD1, PPIB, PKM, B2M, PDIA3, AHNAK, YBX1, HSP90AA1, MAP1LC3B, RPLP2, RPS25, PDIA4, RPLP0, VDAC1, TUBA1B, PIK3C2A, USP3, SETD5, SQSTM1, ADAM9, H3-3B, RPL19, IGFBP5, RPS23,
CALM2, RPS11, RHEB, RPS13, GARS1, TXNIP, RAB7A, MSN, JUN, VEGFA, SPARC, RPS8, TAX1BP1, RPL28, MCL1, TSC22D2, SOD2, HLA-A, WAC, SLC2A3, BBX, MARCKS, ZSWIM6, KHDRBS1, HNRNPA2B1,
EIF4A1, BZW2, RPS24, PSMD14, QKI, SLC7A5, ATP5F1B, GDF15, CCNI, TMSB10, ZNF207, KTN1, BRD4, MARK3, MDM2, PRKDC, RBPJ, TMED9, CD99, SDC4, SLC38A2, MTDH, VCL, CCNL1, P4HA1

Gene list: Pexidartinib (hydrochloride)_H4
Pexidartinib (hydrochloride) perturbation in H4 cell line (Tahoe Therapeutics)
